# BC-75-FA82_0.1uM

Organism: Homo sapiens
Source: Harmonizome dataset NIBR DRUG-seq U2OS MoA Box Gene Expression Profiles
Set type: drug perturbation
Association: gene-drug perturbation associations by differential expression of gene following drug perturbation
Measurement: gene expression by RNA-seq

Dose=0.1uM, (3S,14R,16S)-16-[(1R)-1-hydroxy-2-{[3-(1-methylethyl)benzyl]amino}ethyl]-3,4,14-trimethyl-1,4-diazacyclohexadecane-2,5-dione, beta-Secretase 1 (BACE1) Inhibitors targeting BACE1 (Novartis, 25163982)

Increased expression (99):
CD59 NDUFB10 COX8A FTL RPL37A EIF5AL1 GNG5 PIH1D1 TBCB TNNT1 HSD17B10 MLF2 MFAP2 FAAP20 SSNA1 S100A2 PDLIM4 HMGA1 KRT17 SALL3 RPS15 HYAL2 PTOV1 SEC61A1 WDR46
SNRPD2 C12orf57 MAP7D1 EIF3G IMPDH2 NDUFA3 OLFML3 RPL18A PRPF8 NDUFA13 SNRPB RPL15 SNX8 PCOLCE AGTRAP APEH SORBS3 ANKS3 GSDMD CSNK2B NDUFA9 IER3 MICALL1 TMEM132A P4HB
PMEPA1 RABAC1 HCFC1R1 VPS28 MVP KRT75 EXOSC4 TIMP1 YIF1A GSTP1 TIMM17B RBM38 FKBP2 RPL28 CTSD PITPNM1 MMP14 PRAF2 CTSA TRIB3 TMEM214 NT5DC2 TMEM9 MTLN BCAR1
TMEM109 RCC1L ZYX PTRHD1 MED25 SETD5 B9D1 PTK7 POLR2E MBOAT7 CARM1 PEX14 PSMB6 EPHA2 COX6B1 FXYD6-FXYD2 PHPT1 HDGF P3H1 CADM4 TAGLN LAMTOR1 NUP93 EGFL7

Decreased expression (163):
TAF7, PGK1, LMCD1, PRAME, BANF1, RPL3, EIF1, HADH, JPT2, RPL6, RPS8, TLNRD1, MTCH1, STAT1, RPS23, RPL27A, KIF20B, RBM3, ZCCHC17, RPL23, TPT1, RPS20, DYNLL1, RRM2, HADHB,
ATP5PF, EIF4G2, RPS4X, EEF1A1, TERF2IP, JAGN1, RPL9, SMIM10L1, CRELD2, ACTG1, TFRC, PRDX3, JPT1, RPL35, MPC2, NSG1, CDK4, NDUFB2, MAGEF1, RBMS1, ARPC2, MCM3, NPM1, SOAT1, ZNF207,
RPS12, RPL12, PDIA6, MRFAP1, GNAS, PIP4P1, LDHB, ABCD4, RAN, MCMBP, HSPA1A, TPM1, ADAM15, YBX1, HMGN4, PCLAF, RPS13, SRSF2, RPL34, RAB5IF, SUCLG1, NLRP2B, COTL1, CDKN3, SOD1,
RPL11, CDCA7L, MRGBP, CHCHD2, UQCRQ, KTN1, PSME3, NBEAL1, RPS27A, STMN1, TAF9, XRCC6, TARDBP, DYNC1LI1, LAMTOR5, NME4, RPL4, UBE2Q1, NME1-NME2, OLA1, WASHC5, GGCX, TUBA1B, RPS17, TSEN34,
SLAIN2, PDIA3, CREB1, CLPTM1L, PSMA1, CEP55, CALM2, KRT10, ERCC6L2, SUGP2, CUTA, EIF3I, MEA1, TRIR, TMEM45A, CDC45, GTF3A, ARF6, CSTF1, SIVA1, ELMO3, TMX4, INSIG2, DHRS2, RPL10A,
RPL26L1, COX6C, CCSER2, TUBGCP4, PACSIN2, ARPC1B, MRPL37, RPL27, TOMM7, HNRNPAB, SNRPA1, AHCY, TXNL4A, ELAVL1, POLE3, ARL6IP5, SLBP, RPS26, HNRNPD, CCT5, ATP5PO, DPM1, HSBP1, ZC3H7A, PRKAB2,
TULP3, SNX7, RBM12, SH3BGRL3, RSL24D1, LSM3, ECI2, EBNA1BP2, C19orf12, SLC25A13, SRP14, DOLPP1, SLC25A5

Link: https://pubchem.ncbi.nlm.nih.gov/compound/25163982
